LJP006 HS578T 24H-alvocidib-0.12
Homo sapiens, Enrichr library LINCS L1000 Chem Pert

Set type: genes differentially expressed after treatment with a drug or compound
Resource: https://clue.io/

Up-regulated or higher (175):
GALNT3, VSIG4, A2M, PRKAR2B, AOC3, FZD6, RARRES2, SAMSN1, KCNS3, EXPH5, KRT19, TSPAN13, RBP4, DPT, SELENOP, BLNK, FLRT2, GPNMB, FGFR3, TIMP3, CILP, FRY, NR4A1, EIF5A, CTSV,
RAPGEF5, SYNGR2, CLEC7A, STAP2, CDC50B, CFD, XIST, PRKCQ, IL7R, GADD45B, ALDH6A1, ALOX5, CYP26A1, MAOA, WASF1, ACKR3, COBLL1, CCL20, CTTN, NR4A2, F11R, FOSB, TPP1, IDS, SLC39A4,
GUCY1A1, EPB41L4B, KNG1, SEPTIN6, COL10A1, GUCY1B1, FGL2, HGF, F2RL1, MAN1A1, ADIPOQ, MMP9, RSAD2, CD84, IL13RA2, AREG, DENND1B, GPC4, CYP2J2, PRKCI, EGF, DKK3, MXRA5, TFPI2, PGGHG,
CSF1R, ADH1B, CD46, F13A1, VTCN1, TFAP2B, IFITM1, CD2, CYP4B1, SORL1, FZD5, EGR1, PLPPR4, MFAP5, KRT18, GNAI1, ADIRF, ST6GALNAC5, CXCL13, CXCL8, RAB25, SH3YL1, CFI, PLBD1, SOX17,
CD3D, IRF6, ERBB4, CTSO, TNFSF10, TSPAN7, HLA-DQB1, TYROBP, FYB1, NMU, PDE9A, PLLP, LTBP1, ITM2C, ME1, TFPI, ADI1, BCL11A, RPL31, KIF5C, CD9, FBLN1, SLC26A2, F2R, ZNF331,
ADRB2, FABP4, CD4, HLA-DQA1, LAMP3, C7, HLA-DPA1, SCNN1A, CXADR, RNF130, COL11A1, C3, PCK1, FMO2, EGFL6, BTG2, CXCL10, SMYD3, DUSP4, TRBC1, SLC6A8, CYBB, PERP, CLEC2B, RNF43,
SIK1, AQP1, EFHC2, HSPA2, IER3, PTGDS, ASPN, COL4A5, SERPING1, PLA2G2A, SPON1, ATF3, FCER1G, MXRA7, SYBU, GPM6A, EGR3, IL1B, ALDH5A1, ENOSF1, VAV3, SERPINF1, HBE1, CADM1, MBP

Down-regulated or lower (89):
ABCF3 ABL1 ADGRG2 AKR1B10 ALDH1A1 ARHGEF2 ATF5 AURKA BASP1 BLMH BNIP3 CALML5 CCNA2 CD24 CDC20 CLTA CSE1L CYP1B1 DDIT4 DDX39A DNAJB1 EZH2 FBL FOSL1 FZD7
G3BP1 GABRP GAS1 GLOD4 GRB10 HMGCS1 HMOX1 HNRNPM HOXA10 HSPA5 HSPA8 HSPH1 IDI1 KEAP1 KIF20A KRT14 KRT6B LBR MARCKS MARCKSL1 MYBPC1 NES NUP62 PACSIN2 PBK
PBX1 PCM1 PCNA PEX11A PFKP PHLDA1 PLPP3 POU2AF1 PRDX1 PSMG1 PTTG1 PTX3 RAE1 RALB S100A7 SCAND1 SERBP1 SLC16A3 SMC4 SRSF1 TCN1 TFF1 TM4SF1 TRA2B TRAM2
TRAPPC3 TRIM16 TUBA4A TXLNA TYMS U2AF1 UBE2C UBE2I UBE2S USP1 WSB1 XBP1 YBX3 ZIC1
